Gene list: GPR78 knockdown 96h HT29
Species: Homo sapiens
Database: Enrichr library L1000 Kinase and GPCR Perturbations
Set type: genes differentially expressed after knockdown, knockout, mutation or overexpression of the named gene
Resource: https://clue.io/

Up-regulated or higher (300):
ACTR6 ADAM22 ADAM30 ADAMTSL2 ADARB2 AKAP1 AKAP11 AKAP17A ANKH ANKRD40 APBB1 ARHGEF10L ASB13 ASIC3 ATN1 ATP5F1C ATP8A1 ATXN2L ATXN8OS AVPR1A BABAM2 BACH2 BBOF1 BBS9 BFAR
BFSP2 BLTP1 BPNT2 CACNA1B CAMK1G CARS1 CAVIN1 CCDC33 CD83 CD9 CDK8 CEP104 CFAP46 CHRNA4 CHST5 CHTOP CIAO1 CLEC1B COL4A1 COLEC10 COLQ COQ6 COX6A2 CPT1A CRYBB1
CSNK1G3 CYLD DDX17 DDX31 DDX50 DGKQ DLX4 DOP1A DPH5 DRC3 DSTN DSTYK DTNA DUSP2 DYRK4 EFCAB11 EIF1AY EIF3M ELF1 ELOA2 EPB41L1 ERBB3 ERBIN EXOC7 EXT2
EYA1 EZH1 F2RL2 F7 FAAH FAAP24 FAM120C FAM168B FAM182B FANCE FBXO11 FGF22 FGF9 FIG4 FSTL3 GABRA6 GALR2 GCNT4 GIN1 GNAT2 GPR132 GPR6 GPS1 GRHPR GRIK3
H3C12 H6PD HDAC2 HDAC5 HDAC9 HDLBP HEYL HLA-C HOXA3 HPX HSPBAP1 HTR2C HTR4 IDH3A IGSF1 IL10RB IL22 INPP4A INSL5 IRAG2 ITGA5 ITIH4 KAZN KCNE1 KCNJ10
KCNK2 KDSR KIF2A KIR2DS4 KLHL12 KMO KRT34 LAMA3 LATS1 LECT2 LGMN LHPP LINC00312 LINC00588 LINC00652 LIPA LOC100093698 LOC100506162 LOC100507164 LOC257152 LOC441601 LRRC14 LRRC3 LSM14A LTBP4
MAP2K5 MBTD1 MC5R MCHR1 MED18 MEPE METTL25B MID1IP1 MPIG6B MTERF1 MTNR1A MUSK MVP MXRA8 MYC NCF4 NCOR2 NEK1 NEMF NEO1 NEUROD2 NGF NME1 NPHP4 NPVF
NR2C2 NUDT7 OGDHL OGFRL1 OR12D3 PABPC1 PALS2 PCCA PCDHA2 PCDHGA1 PCDHGC3 PHC1 PHF20 PHF3 PITPNB PIWIL2 PKD1 PKIG PLCB1 PLCH1 PMFBP1 PNPLA4 PNPO PNRC1 POLM
POM121L9P PON1 PPFIA2 PQBP1 PRDM14 PRELP PRMT2 PSMD12 PTGIR PTPA PYGO1 RASSF2 RBM12B RBM12B-AS1 RBM3 RECQL5 RESF1 RFX1 RFX3 RHBDF1 RNASET2 RNF13 RNF220 RPL4 RPS6KA6
RRP9 SCAND2P SCMH1 SCUBE3 SEC14L3 SERPINB10 SETDB1 SH3GL3 SIGLEC6 SIK2 SIRT5 SLC12A5 SLC19A4P SLC1A7 SLC24A3 SLC2A9 SLC4A3 SLC50A1 SMARCA4 SNRPN SNTA1 SOX2 SPATA6 SPATA6L SPG11
SPIDR SPON1 SPRED2 SS18L2 STAB1 STIM1 STX10 STXBP3 SULT1B1 SVEP1 TAF12 TASP1 TBC1D2B TBC1D5 TBPL1 TCTN1 TMBIM4 TMCC2 TP53BP1 TPCN1 TRABD TRHR TRIM46 TTC13 TTC21B
UBFD1 UBR2 UBTF UFM1 ULK1 USO1 UTP6 VDAC3 VGLL3 VPS13C WIZ WNT7A XRCC2 YKT6 ZDHHC17 ZGPAT ZMYM2 ZMYM3 ZNF132 ZNF224 ZNF235 ZNF430 ZNF518A ZNF764 ZSCAN18

Down-regulated or lower (300):
CRMP1, ALG6, MAN1A2, PKD2L1, ERCC6L, SCN2B, CD40LG, FDFT1, DDAH1, CLCN3, HOXD9, OR52A1, ANGPTL3, TBC1D30, CDKL5, USP46, TOPBP1, CORO7, GSTZ1, FAM89B, USP32, LGALS9, HAUS7, PRDM16, DLX6,
RHBG, EBNA1BP2, TWNK, HAND1, TUBD1, TMCC1, NSL1, KRT3, ATP6V0D1, SCN10A, TRPC7, SCGN, KDM4D, PACSIN2, ZWINT, SUPT16H, VPS8, PRKCI, IGLV6-57, EFNA2, ORC4, ADAMTS7, RPAIN, ASMT, CD93,
RAB7A, PLXNC1, DPY19L1, SNRNP25, NPFF, ZMYND11, SEC14L1, PARVB, CEBPB, RPS3A, ALS2CL, MMP25, GRIN2C, TP53BP2, CDIPT, LYPD1, PERP, ZZZ3, PARP1, CLCN1, E2F1, PUS7, METRN, PRKAR1B, CCDC9,
SLC35A1, RBM17, G3BP2, GMEB2, DFFB, RND3, TUBG1, IL33, PRPF18, UBE2M, GLP2R, ORC5, GNA11, KPNA6, PSMD9, ATF5, ACSL1, MTARC1, AMT, PBRM1, TEX261, ADAM20, ITPK1, TOX4, SPAG5,
ACADL, BCL2, NCKAP1, SH3BP1, REV3L, LOC202181, CLDN4, RPL7A, E2F6, PICK1, DRICH1, GABRA3, RPL9, LOC57399, RANBP3, TXLNA, PTGES, LDOC1, VSX1, BZW2, C10orf88, SRRT, RPH3A, SLC11A2, TRAFD1,
CPS1-IT1, IGF2BP2, WNT8B, HAUS6, HAND2, CAMK1, PLXNA1, WRN, BAZ1B, FHL5, QTGAL, TYW1, ZFP69B, DNAJC9, DSN1, CDK19, CDK5, S100A2, PPP1R17, TMEM106C, DMAC2L, TAF9, COX7B, MRPS2, CNPY2,
PSKH1, TMEM184B, RREB1, SLC19A3, ACTB, SLF2, RPS27A, LCE2B, TMEM151B, RCHY1, SF3B3, CPLX2, PBX2, KIF5A, SERPINA10, IL3RA, PRCP, TSSK1B, NDUFAF4, UTP3, ADCY8, SNCB, FAM13B, ZSCAN5A, FLVCR2,
MINDY2, NALF2, ARL2BP, ULBP1, CDC7, ZFPL1, SARS2, SPIN1, DVL2, IRAK3, SEC62, ZMPSTE24, NCKAP1L, GDNF, ATOSB, TAOK2, MDFIC, GNL3LP1, UNC13A, AIF1, METTL16, PIP4K2C, PKLR, CYP26B1, COL5A3,
HLA-DRB6, CNGB1, TMED9, SLC6A2, PIWIL1, USP1, ARF1, TOP3A, TTC9, H4C8, SEMA4F, SCAI, GCC2, MAPK8IP2, LAMTOR2, ZNF212, PHTF1, CLCC1, DERA, CD207, CREB5, EIF1B, PRR3, TUBGCP5, MSL3,
AREL1, MED27, SYN1, IGLV4-60, MMUT, DDX23, CHCHD3, MAPKAPK3, NUP93, LIN7A, CHD7, TMX2, TBL1Y, CORO2A, LIMK1, PANK2, ALG3, POGLUT1, DCBLD2, TMEM147, CACNA2D1, PMS2P3, TRMT112, AIFM1, LYL1,
PMS2P1, LDHAL6B, PEX6, MRPL44, CEP152, BTRC, ATF7IP, ETAA1, DPM2, EEF1AKMT2, KIAA1661, NPAS2, PTPRN, STS, REST, DNAJC13, MED31, HNF1A, CPNE7, PPFIA3, ARNT, POU3F4, ADCYAP1, CACNA1S, TLE1,
CACNB3, EHMT2, IQSEC2, SCNN1G, WRAP73, METTL3, PALB2, ANK1, GABRB3, KIF5C, FBXO3, CD3E, RPL41, NCF1C, HLA-DQB2, CAND2, ENDOU, FAM3A, ECHDC3, RMI1, ANAPC13, ITGAE, UBASH3A, GCA, MUC6
